Genes Up-Regulated In Corticostriatal Projection Neurons Of R6/2 Vs WT PMID32681824
Homo sapiens, Enrichr library HDSigDB Human 2021

Study: PMID:32681824
Set type: gene signatures collected for Huntington's disease research
Resource: https://www.hdinhd.org/

Genes (500):
PAIP2, SYDE1, CASD1, EIF2AK2, ADH5, NICN1, ARL16, TRAF3, IL1R1, SPRED3, LINGO4, PALB2, XPA, ATG7, ARHGAP12, TONSL, KDM5D, CSRP1, DGKE, BTBD1, SRRT, MT-ND4L, PLAGL2, RXRA, VWA5A,
MTRR, MCTP1, LRFN3, KLF3, ZBTB20, FXR1, ARMCX5-GPRASP2, BBS7, RSRP1, SNX9, EEF1A1P5, CFAP184, UNC5A, MED25, CCAR1, RBM25, ABCA2, ZWINT, AURKC, COL23A1, FAM174A, CCN3, PTPRN2, CCNO, OASL2P,
CTSB, EMB, BRD4, MOCS1, RBM38, VMA22, SYMPK, CBX2, CLCN6, PPP1CC, CLIP4, ABCC5, TAS1R3, ASL, GPN3, ZNF880, NBAS, MT-ATP6, RAB9B, STMN2, MTA3, GNG4, PHC1, SYNGR3, RMI1,
ARF4, HP1BP3, EXOSC1, SGPP2, HIBADH, EWSR1, MRPL10, MFN2, COPE, PDE4DIP, CTSV, TCERG1, ASF1B, MT-CO1, ZNF384, ZCCHC12, CHDH, TRIOBP, H3C14, ARHGEF26, TENM3, PCDHB3, RNF145, MECP2, LTBP4,
UBAP2L, CBX4, AFMID, FMR1, FGF1, SSR3, MAP3K4, CPNE6, ATAT1, HPRT1, GSPT2, CITED2, WDR6, RPL7A, FTL, SAMD14, TTLL12, GOSR1, RBM28, DERA, CHL1, SYS1, ABHD4, B2M, KCNG1,
MED16, CHMP2A, TOMM34, ABCD3, TAF15, HEBP2, PHF2, FCGR2A, CTPS2, MAML2, KRIT1, ATF4, COQ3, ATP5F1C, PPM1G, TIMM22, SNX14, MT-ND6, LMAN2, GPRASP2, MAPK3, PDXDC2P, LRRC41, GAPDH, GALNT13,
NFYC, INO80C, FCGR2C, KDM5C, MT-ND2, RASGEF1B, HSPB6, TIFA, ZC3HAV1, AHI1, EP300, PRUNE2, GRINA, PCBD1, DPYSL5, CKS2, HNRNPCL1, CCT2, FBXO4, SOX11, CST3, CHRNB2, PCDHGA5, RNPEPL1, MYLK4,
MAST1, PITPNM1, MT-ND4, DIPK1B, SOSTDC1, BBX, SLPI, EFR3A, CRTC2, MSRB2, PKD2, SUSD4, RPL3, VEGFB, STK24, PGGHG, MAPRE3, FHL1, L1CAM, PTPRN, RMDN2, ISCU, VPS35L, ZBTB4, PREPL,
CHCHD2, SLC25A38, SLC35F1, WDR48, PDIA3, TNFRSF21, F2R, PCDHB5, FXR2, MT-ATP8, ISOC1, FHIT, AFAP1L2, SEC23B, ME1, NFYA, DMP1, RNPEP, EMP1, PRPF19, HDAC5, ONECUT2, SEC11C, AHSA2P, CACNG7,
AIG1, WASHC5, PKP2, CAPNS2, DNER, CAPNS1, RPL9, SLC37A2, LGALS8, CYB5R1, TSPAN3, PEX10, HNRNPCL4, GAB4, LAMP2, PRPF38B, LAMP1, PSMD4, EMC10, BNIP2, MT-ND3, NDUFA1, AHNAK, FCGR2B, TPGS2,
SLC39A6, ATP13A1, ERO1B, POU4F1, FLOT1, RSAD2, PDE3A, RSPO3, MT-CO2, NPR2, CSTB, FUS, RSPH4A, MORN2, GALNT1, TCTN1, RGS19, CDHR1, IFT22, CDC45, NDC1, VEGFA, COPZ2, DSG1, DENND2B,
PCDH10, ACIN1, FLAD1, IP6K1, DISP2, CTSL, MT-CYB, HOPX, DYNLT1, H3C13, TIA1, GAB2, RPL23, TPRG1L, DYNC1I1, MT-CO3, CD81, BCAS2, ASPM, ARID1B, ERN2, P4HA3, LAP3, TAL1, PSAP,
HEATR1, PRC1, PLEKHB1, NUDT21, LETM1, ABHD14B, GINS2, RPL7, DUS2, GCSH, STAT1, YEATS2, SLC2A9, DHX29, CNPY4, LRPAP1, SNHG11, SCAMP2, CD200, MAP3K20, HSDL2, UNC119, LONRF2, LIN28B, CYBRD1,
NEK6, WDR20, CBR1, BHLHA15, MT-ND5, PLCE1, BID, ARHGAP18, IRF9, NNAT, APLP1, AMPD2, ENDOD1, MRTFA, SPACA6, NCOA4, ANKFY1, PEG3, PSMB8, HMGN5, CAPN10, BAG2, SEC24B, PRMT3, ZNF207,
PDXDC1, PRNP, CNTNAP2, ABL1, NUP93, NHSL1, RPS6, MACROH2A1, EEF1A1, USP11, TRNP1, PCDHGA4, GAP43, FKBP14, SCMH1, CLU, SNX4, TMEM255A, LUC7L3, IRAK4, TLE5, ARSB, FANCG, ALDH9A1, NRIP3,
IMPACT, CTSD, RCAN3, TOX2, PRDM12, HNRNPCL2, THSD4, RGS13, SFRP1, BBS1, NXF1, SFXN1, NFATC2, TSPYL4, STIP1, CD99L2, SLAIN1, ZNF691, XRCC2, NCOR1, GRID2, ACOT2, H3C15, PCDHGA10, PSMB1,
ZDHHC9, REXO4, STAM, AFF3, MMD2, DIS3L, NLRC5, MT-ND1, ARHGEF7, RB1CC1, TRIM56, ABCB10, KCNN2, PABPN1, LRP3, TXNDC15, PHF1, PPT1, SNX6, ZCCHC3, TYMS, SUMO2, VBP1, HFE, KRT1,
CYB561D2, PRR11, TRMT2B, REPS1, NEK7, PRPS1, RDX, CCT3, NAA40, TFCP2L1, SST, IRAK1, C1QC, GNAI2, SRSF12, ZNF136, ENO1, ATP6AP1, SLC25A36, TERF2IP, CTSA, FTH1, ACOT1, SETD6, GCLM,
RNASEK, XRCC3, PCDHGC3, SIPA1L3, GRN, PSMB5, CD47, INPP5E, NUCB1, NBDY, FOXG1, ZCCHC7, DST, JMJD6, ZNF333, NCOA2, MRM3, HNRNPC, PCID2, ZFAS1, SYNGR2, PABPC1L, CCL19, PCDH17, BICRA,
TRAPPC5, HSF1, POLR2A, ZCCHC18, CDH18, SLC31A2, ADGRA3, LSS, UBP1, CGREF1, NCOA1, PGRMC1, ACOT7, SUMO3, EIF3L, STAB2, RAB2B, LAPTM4A, PYGO1, GEMIN5, PRDX1, HIC2, CHCHD2P9, TRNAU1AP, BCAN
